Gene set: BRD-K69932463_AZD-8055_MCF7_3_h_0.04_um
Species: Homo sapiens
Database: Harmonizome dataset LINCS L1000 CMAP Signatures of Differentially Expressed Genes for Small Molecules
Set type: small molecule perturbation
Association: gene-small molecule associations by differential expression of gene following small molecule perturbation
Measurement: gene expression by L1000 assay

Increased expression (36):
1060P11.3, CA12, CBLB, CCNG2, CDKN1B, CELF2, CXCL9, DICER1, EPS8, FGFR1, FOXN3, GPX3, GZMA, H3-3B, HMOX1, IDO1, IGF1R, IGL, KCNJ15, LCK, LTB, MFAP2, MLPH, NEAT1, PAN2,
PLS3, PTPN2, RBPMS, RNMT, TBL1X, TENT5A, TGFBI, TRBC1, TSC22D3, TXNIP, VAV3

Decreased expression (62):
- PARP2 (poly(ADP-ribose) polymerase 2)
- ACTN1 (actinin alpha 1)
- PDXK (pyridoxal kinase)
- SPARC (secreted protein acidic and cysteine rich)
- SNX11 (sorting nexin 11)
- THBS1 (thrombospondin 1)
- DLX2 (distal-less homeobox 2)
- FSCN1 (fascin actin-bundling protein 1)
- CDK5R1 (cyclin dependent kinase 5 regulatory subunit 1)
- PPIF (peptidylprolyl isomerase F)
- PDGFA (platelet derived growth factor subunit A)
- CD9 (CD9 molecule)
- PRKAR2B (protein kinase cAMP-dependent type II regulatory subunit beta)
- CEACAM6 (CEA cell adhesion molecule 6)
- AK5 (adenylate kinase 5)
- SRGN (serglycin)
- CEACAM5 (CEA cell adhesion molecule 5)
- TUBB2A (tubulin beta 2A class IIa)
- KLK6 (kallikrein related peptidase 6)
- ARPP19 (cAMP regulated phosphoprotein 19)
- S100A9 (S100 calcium binding protein A9)
- AMD1 (adenosylmethionine decarboxylase 1)
- SYT1 (synaptotagmin 1)
- GATA2 (GATA binding protein 2)
- SNAP25 (synaptosome associated protein 25)
- GREM1 (gremlin 1, DAN family BMP antagonist)
- CYP1B1 (cytochrome P450 family 1 subfamily B member 1)
- AZGP1 (alpha-2-glycoprotein 1, zinc-binding)
- SFN (stratifin)
- WASF1 (WASP family member 1)
- TPM4 (tropomyosin 4)
- RGS4 (regulator of G protein signaling 4)
- NRGN (neurogranin)
- PENK (proenkephalin)
- VPS37B (VPS37B subunit of ESCRT-I)
- BEX1 (brain expressed X-linked 1)
- MYLK (myosin light chain kinase)
- TUBA4A (tubulin alpha 4a)
- NETO2 (neuropilin and tolloid like 2)
- CCNE2 (cyclin E2)
- PEA15 (proliferation and apoptosis adaptor protein 15)
- CDC25A (cell division cycle 25A)
- GAS2L1 (growth arrest specific 2 like 1)
- NSG2 (neuronal vesicle trafficking associated 2)
- NR4A3 (nuclear receptor subfamily 4 group A member 3)
- COCH (cochlin)
- E2F2 (E2F transcription factor 2)
- S100A8 (S100 calcium binding protein A8)
- KRT7 (keratin 7)
- DNAJC6 (DnaJ heat shock protein family (Hsp40) member C6)
- ZEB2 (zinc finger E-box binding homeobox 2)
- RRS1 (regulator of ribosome synthesis 1)
- TSC22D2 (TSC22 domain family member 2)
- JMJD6 (jumonji domain containing 6, arginine demethylase and lysine hydroxylase)
- GEM (GTP binding protein overexpressed in skeletal muscle)
- RCAN1 (regulator of calcineurin 1)
- S100A7 (S100 calcium binding protein A7)
- HBB (hemoglobin subunit beta)
- FEZ1 (fasciculation and elongation protein zeta 1)
- CSTA (cystatin A)
- NPY (neuropeptide Y)
- PNMA2 (PNMA family member 2)
